# Phenylephrine (hydrochloride)_C-33 A

Organism: Homo sapiens
Source: Harmonizome dataset Tahoe Therapeutics Tahoe 100M Perturbation Atlas
Set type: drug perturbation
Association: gene-drug perturbation associations by differential expression of gene following drug perturbation
Measurement: gene expression by RNA-seq

Phenylephrine (hydrochloride) perturbation in C-33 A cell line (Tahoe Therapeutics)

Increased expression (100):
- GBE1 (1,4-alpha-glucan branching enzyme 1)
- COL5A2 (collagen type V alpha 2 chain)
- NEBL (nebulette)
- NGLY1 (N-glycanase 1)
- SCD (stearoyl-CoA desaturase)
- UBR5 (ubiquitin protein ligase E3 component n-recognin 5)
- FMNL2 (formin like 2)
- ZNF292 (zinc finger protein 292)
- ZNF608 (zinc finger protein 608)
- JMJD1C (jumonji domain containing 1C)
- PIAS2 (protein inhibitor of activated STAT 2)
- DNAJC5 (DnaJ heat shock protein family (Hsp40) member C5)
- HSP90AB1 (heat shock protein 90 alpha family class B member 1)
- ADGRG6 (adhesion G protein-coupled receptor G6)
- ARID2 (AT-rich interaction domain 2)
- PHLPP1 (PH domain and leucine rich repeat protein phosphatase 1)
- REV3L (REV3 like, DNA directed polymerase zeta catalytic subunit)
- ERO1A (endoplasmic reticulum oxidoreductase 1 alpha)
- NFIA (nuclear factor I A)
- HNRNPR (heterogeneous nuclear ribonucleoprotein R)
- ZNF638 (zinc finger protein 638)
- HILPDA (hypoxia inducible lipid droplet associated)
- ARFGEF3 (ARFGEF family member 3)
- CENPF (centromere protein F)
- TOX (thymocyte selection associated high mobility group box)
- RBPJ (recombination signal binding protein for immunoglobulin kappa J region)
- USP34 (ubiquitin specific peptidase 34)
- DYRK1A (dual specificity tyrosine phosphorylation regulated kinase 1A)
- P4HA1 (prolyl 4-hydroxylase subunit alpha 1)
- ATRN (attractin)
- ATP11A (ATPase phospholipid transporting 11A)
- SRSF4 (serine and arginine rich splicing factor 4)
- NPM1 (nucleophosmin 1)
- SLIT2 (slit guidance ligand 2)
- TENM3 (teneurin transmembrane protein 3)
- DST (dystonin)
- DHX15 (DEAH-box helicase 15)
- RAB6A (RAB6A, member RAS oncogene family)
- ALDH7A1 (aldehyde dehydrogenase 7 family member A1)
- ASCC3 (activating signal cointegrator 1 complex subunit 3)
- SEC63 (SEC63 protein translocation regulator)
- SLF1 (SMC5/6 complex localization factor 1)
- PTTG1IP (PTTG1 interacting protein)
- MED13L (mediator complex subunit 13L)
- SOX5 (SRY-box transcription factor 5)
- AKAP9 (A-kinase anchoring protein 9)
- ATXN2 (ataxin 2)
- PDS5B (PDS5 cohesin associated factor B)
- CHD7 (chromodomain helicase DNA binding protein 7)
- PDE8A (phosphodiesterase 8A)
- KMT2C (lysine methyltransferase 2C)
- ZCCHC7 (zinc finger CCHC-type containing 7)
- SMCHD1 (structural maintenance of chromosomes flexible hinge domain containing 1)
- MED13 (mediator complex subunit 13)
- STRN3 (striatin 3)
- NRG1 (neuregulin 1)
- PGAP1 (post-GPI attachment to proteins inositol deacylase 1)
- BNIP3 (BCL2 interacting protein 3)
- KDM6A (lysine demethylase 6A)
- HS2ST1 (heparan sulfate 2-O-sulfotransferase 1)
- PCNX1 (pecanex 1)
- GYS1 (glycogen synthase 1)
- HNRNPU (heterogeneous nuclear ribonucleoprotein U)
- SPATS2 (spermatogenesis associated serine rich 2)
- DYNC1H1 (dynein cytoplasmic 1 heavy chain 1)
- EEF1A1 (eukaryotic translation elongation factor 1 alpha 1)
- NBEAL1 (neurobeachin like 1)
- SREBF2 (sterol regulatory element binding transcription factor 2)
- TANC2 (tetratricopeptide repeat, ankyrin repeat and coiled-coil containing 2)
- ARHGAP32 (Rho GTPase activating protein 32)
- YEATS2 (YEATS domain containing 2)
- THOC2 (THO complex subunit 2)
- IGF2BP2 (insulin like growth factor 2 mRNA binding protein 2)
- CELF2 (CUGBP Elav-like family member 2)
- RLF (RLF zinc finger)
- P4HB (prolyl 4-hydroxylase subunit beta)
- ZEB1 (zinc finger E-box binding homeobox 1)
- EIF4A2 (eukaryotic translation initiation factor 4A2)
- ANKRD36 (ankyrin repeat domain 36)
- JARID2 (jumonji and AT-rich interaction domain containing 2)
- MXI1 (MAX interactor 1, dimerization protein)
- KMT2E (lysine methyltransferase 2E (inactive))
- PDK3 (pyruvate dehydrogenase kinase 3)
- HELZ (helicase with zinc finger)
- RPL4 (ribosomal protein L4)
- FXR1 (FMR1 autosomal homolog 1)
- ESYT2 (extended synaptotagmin 2)
- LRPPRC (leucine rich pentatricopeptide repeat containing)
- GLS2 (glutaminase 2)
- CDK8 (cyclin dependent kinase 8)
- ACACA (acetyl-CoA carboxylase alpha)
- HDAC9 (histone deacetylase 9)
- RERE (arginine-glutamic acid dipeptide repeats)
- TASOR2 (transcription activation suppressor family member 2)
- HSPA8 (heat shock protein family A (Hsp70) member 8)
- HACE1 (HECT domain and ankyrin repeat containing E3 ubiquitin protein ligase 1)
- TOP2B (DNA topoisomerase II beta)
- SCAF11 (SR-related CTD associated factor 11)
- LSM14A (LSM14A mRNA processing body assembly factor)
- DHX9 (DExH-box helicase 9)

Decreased expression (100):
- GAPDH (glyceraldehyde-3-phosphate dehydrogenase)
- IFI6 (interferon alpha inducible protein 6)
- TMSB10 (thymosin beta 10)
- RPS6 (ribosomal protein S6)
- RAD51B (RAD51 paralog B)
- RPLP1 (ribosomal protein lateral stalk subunit P1)
- STAT1 (signal transducer and activator of transcription 1)
- NPAS3 (neuronal PAS domain protein 3)
- RPL28 (ribosomal protein L28)
- EGR1 (early growth response 1)
- PTMA (prothymosin alpha)
- RPS21 (ribosomal protein S21)
- RPL23 (ribosomal protein L23)
- ACTG1 (actin gamma 1)
- RPL37A (ribosomal protein L37a)
- RPS19 (ribosomal protein S19)
- RPL11 (ribosomal protein L11)
- RPL26 (ribosomal protein L26)
- RPS8 (ribosomal protein S8)
- RPL34 (ribosomal protein L34)
- RPL36 (ribosomal protein L36)
- RPL13A (ribosomal protein L13a)
- RPLP2 (ribosomal protein lateral stalk subunit P2)
- RPL32 (ribosomal protein L32)
- MT2A (metallothionein 2A)
- HMGB1 (high mobility group box 1)
- RPS29 (ribosomal protein S29)
- ISG15 (ISG15 ubiquitin like modifier)
- RPL9 (ribosomal protein L9)
- RPL12 (ribosomal protein L12)
- RPS24 (ribosomal protein S24)
- RIGI (RNA sensor RIG-I)
- SOX4 (SRY-box transcription factor 4)
- TPT1 (tumor protein, translationally-controlled 1)
- RPL35A (ribosomal protein L35a)
- H1-0 (H1.0 linker histone)
- FBXL7 (F-box and leucine rich repeat protein 7)
- TPI1 (triosephosphate isomerase 1)
- RPL17-C18orf32 (RPL17-C18orf32 readthrough)
- EIF4G3 (eukaryotic translation initiation factor 4 gamma 3)
- PDE4D (phosphodiesterase 4D)
- EXOC6B (exocyst complex component 6B)
- GNAS (GNAS complex locus)
- PFN1 (profilin 1)
- RPS16 (ribosomal protein S16)
- NR5A2 (nuclear receptor subfamily 5 group A member 2)
- HLA-B (major histocompatibility complex, class I, B)
- NFE2L2 (NFE2 like bZIP transcription factor 2)
- EIF2AK2 (eukaryotic translation initiation factor 2 alpha kinase 2)
- RPL37 (ribosomal protein L37)
- RPL5 (ribosomal protein L5)
- WLS (Wnt ligand secretion mediator)
- ID3 (inhibitor of DNA binding 3)
- MAP3K14 (mitogen-activated protein kinase kinase kinase 14)
- FTL (ferritin light chain)
- EEF2 (eukaryotic translation elongation factor 2)
- RPS11 (ribosomal protein S11)
- MYL12B (myosin light chain 12B)
- HELZ2 (helicase with zinc finger 2)
- RPS17 (ribosomal protein S17)
- VCL (vinculin)
- NAP1L1 (nucleosome assembly protein 1 like 1)
- RAP1B (RAP1B, member of RAS oncogene family)
- ZNFX1 (zinc finger NFX1-type containing 1)
- RPLP0 (ribosomal protein lateral stalk subunit P0)
- MIDN (midnolin)
- NALF1 (NALCN channel auxiliary factor 1)
- VIM (vimentin)
- ATP5F1E (ATP synthase F1 subunit epsilon)
- RPS28 (ribosomal protein S28)
- RPS15 (ribosomal protein S15)
- PRRC2B (proline rich coiled-coil 2B)
- PSMA7 (proteasome 20S subunit alpha 7)
- TXNRD1 (thioredoxin reductase 1)
- RBBP6 (RB binding protein 6, ubiquitin ligase)
- RPS5 (ribosomal protein S5)
- RRBP1 (ribosome binding protein 1)
- LOC112694756 (uncharaterized LOC112694756)
- SEPTIN7 (septin 7)
- TUBB4B (tubulin beta 4B class IVb)
- RPL7A (ribosomal protein L7a)
- SPRED2 (sprouty related EVH1 domain containing 2)
- CTNNA2 (catenin alpha 2)
- PABPN1 (poly(A) binding protein nuclear 1)
- RPS27 (ribosomal protein S27)
- MYL12A (myosin light chain 12A)
- RPS3 (ribosomal protein S3)
- SETX (senataxin)
- BCAS3 (BCAS3 microtubule associated cell migration factor)
- RPL18 (ribosomal protein L18)
- RPL27A (ribosomal protein L27a)
- RPL8 (ribosomal protein L8)
- HSP90AA1 (heat shock protein 90 alpha family class A member 1)
- ZC3HAV1 (zinc finger CCCH-type containing, antiviral 1)
- STAT3 (signal transducer and activator of transcription 3)
- EXT1 (exostosin glycosyltransferase 1)
- DOCK3 (dedicator of cytokinesis 3)
- RPL19 (ribosomal protein L19)
- TUBB (tubulin beta class I)
- RAB7A (RAB7A, member RAS oncogene family)
